cyclic adenosine monophosphate-5533
Homo sapiens, Harmonizome dataset CMAP Signatures of Differentially Expressed Genes for Small Molecules

Set type: small molecule perturbation
Association: gene-small molecule associations by differential expression of gene following small molecule perturbation
Measurement: gene expression by microarray

Increased expression (100):
CD1E, PIGC, AKAP9, AMBRA1, NBEAL2, THAP9, HIRA, HNMT, ITSN1, HRH1, PTGDS, GABRR2, PSG4, RAB35, IFT38, EPHA1, FBXL8, DOK1, SOAT2, EVI5, SIX1, ARL4D, TK2, PDK2, CCDC71,
HBS1L, IGFBP3, RASAL1, CEACAM4, PLA2G6, NFYA, MED15, ELP6, AOC2, KCNK5, ARHGDIA, SNX29, OLFM1, CHST11, IRS2, MSR1, TPMT, KLHL35, SERPINA5, DST, AP1S1, IGLJ3, ZYX, PSD3, FLJ11292,
MAN2A2, MIP, SLC16A5, COL5A2, FBXL6, GALT, ITGB5, TICAM1, TTLL3, CDC14B, ICA1, NF1, IRF2BP1, ZFPL1, PBX2, COL1A1, PAPPA2, NEK9, BCO1, NFX1, TBXA2R, LRP6, CACNB1, NID1, ACP3,
RUFY3, NBR2, PCCA, MPO, NGDN, PMS2P3, SIRT3, RAI2, SPHK2, NCLN, EPS8L1, FBXO4, POLL, UCN, CHRNE, KIF13A, RPGR, PTPRD, AXIN1, PPP1R12B, BAX, DVL3, DDIT3, COX6A2, CD300C

Decreased expression (98):
ABI3BP, ACAD10, ADAM15, AGPAT3, AKIP1, ALKBH4, APBB3, ARHGEF9, ARL15, B3GNT2, BBC3, BBS1, BCL9, BIRC7, BTF3P12, CA11, CAPN5, CENPO, CHAF1B, CIC, CLEC4E, CNNM4, CPPED1, CRADD, CTSF,
DGKD, DHRS3, EEF2KMT, EFNA3, ETNK2, EXO5, FAM86C1P, FGGY, FILIP1L, FOSL1, FPGS, GFPT2, GID4, GLS2, GNA14, GSTCD, GTF2A1, H4C6, HERC6, HP1BP3, IDI2-AS1, IFNAR1, IL15RA, IMPACT, IRF1,
KCNF1, KCNQ3, LLPH, LMO2, LRFN3, LRP5L, LSM14B, MANBA, MAP1S, METTL25B, MFSD11, MICALL2, MRM1, MSI1, NALF2, NFE2L3, NPL, PCDHA9, PHLPP1, PIK3R5, PKD2, PLAC1, PLCB3, POP1, PREX2,
PRKACG, RHPN1-AS1, RIBC2, RIPK1, RNF170, RRP9, SCMH1, SCN1B, SGTA, SLC12A9, SLC27A5, SLC46A3, SLC68A1, ST3GAL5, STAG3L4, TGFBR3, TMEM62, TTC23, TUT1, UGGT2, ZBED1, ZMYM3, ZNF696
